# estradiol homo sapiens gpl570 gse23610 chdir (part 2 of 2)

Organism: Homo sapiens
Source: Enrichr library Drug Perturbations from GEO 2014
Set type: genes differentially expressed after treatment with a drug or compound
Resource: http://www.ncbi.nlm.nih.gov/geo/

Up-regulated or higher, continued:
RHOBTB3, ATP5MC2, ERH, SRSF3, SLF1, TARS1, NXNL2, CSPP1, RNF32-DT, FAM111B, RBM39, KNOP1, KRT8, GAR1, SLC25A25, RAB1A, GRWD1, M6PR, GORASP2, PCGF6, ZBTB35, ZNF680, BTF3, NUP50, CNIH1,
TMF1, NTMT1, BTF3L4, MARVELD2, PPIB, SNRPG, A730017C20RIK, SPAST, WRNIP1, PPIA, MYO19, CUTC, TCF25, BCLAF1, TUSC1, SLC7A5, TOX3, POLR2D, ZNF529, RERG, DENR, NAF1, LIAS, MCTS1, STRAP,
THOC2, METTL23, RPLP2, PSMD14, NEK1, CFAP298, COX7B, MGST2, FBXO9, NDUFA11, TAF2, PLA2G4C, ADAMTSL4, SUSD4, FUNDC2, RIOK1, MEPCE, EAF1, SERBP1, PRORP, CYCS, MRPL52, COX6C, SNHG15, CHMP4B,
MRGBP, PNO1, FXN, EXOSC4, PPP2R2A, CAMTA1, IPO7, SETD9, GABPB1-AS1, SH3BP5, SAMHD1, LRRC59, SUCLG1, TM9SF3, RPS2, SNRPF, MYBL1, CEMIP2, CAP2, NOP2, CDK8, MRPL39, CDCA7L, PQBP1, SLC25A13,
GPD2, NOM1, CARD6, TAF5, SLC1A5, CFL1, PLD6, CDC26, RSL24D1, ZFP62, ANKH, VANGL1, TEX30, HNRNPF, ASRGL1, LIMS1, NBN, CCNA2, PFN1, BUB1B, KANSL2, RBMX2, COL18A1, GTF2H3, AKIRIN1,
GM4841, RBIS, TPBG, ELOA, KCTD6, DLEU1, SLC30A7, SEC63, FAF1, GSPT1, FOXA1, PTP4A1, ANKS6, EIF2S1, CERS6, USP47, AARS1, MAPKAP1, SLC27A6, RABGGTB, SUN1, KIAA1755, SAYSD1, LNPEP, ASNS,
FBXO4, KAT6B, BOP1, NR2C2AP, MICAL2, RBM28, VPS35, DNAJC9, TPR, SHH, SINHCAF, CMC4, DLC1, DNAAF5, FAM8A1, ZSWIM4, PFAS, CNOT6, MRPL13, ZNRF3, RIF1, HSP90AB1, NPY1R, FJX1, LOC220906,
NFXL1, TYMS, TRIM14, KIF2A, SLC39A4, TMPO, SRSF8, RALBP1, EMC6, ATP6V0A2, PIGM, THAP12, NFRKB, RDH11, UTP18, AFDN, NFIC, SYTL4, SNRPA, PELO, SYTL5, MICB, FKBP4, RPF1, FBXO22,
RPL37A, VXN, IFT122, DCTPP1, MTIF3, CEP295, CCP110, SNAPC1, SLIRP, CSGALNACT2, TPI1, C4orf46, FAM133DP, DCLRE1B, PMS1, RLIG1, SBNO1, MYEF2, RPL39L, UBN1, PSG9, SCO1, HDDC2, TJP1, CEP76,
ANKRD36B, RCN2, TUBA1C, ATF4, TAOK1, TCEAL4, PUM3, SBDSP1, NEMP1, ITCH, C1orf198, EIF3A, DLAT, DDX31, HNRNPH2, ATF5, SETD6, POLR3F, DNA2, CEBPZ, CXorf38, UBQLN4, HTT, PDRG1, NXT1,
EEF2K, ZFP91, CSK, CYFIP1, KLHL42, IVNS1ABP, GINS1, PPIF, SAPCD2, LSM8, RNF168, AGR3, MAST4, LYSMD2, PPA1, ARF6, IPO9, MAML3, CNPY3, DTL, PHB1, RPL36A, CNBP, RPP25, WDR3,
CAV1, USP33, IRX2, GNG12, ACTR2, PWP1, RBBP7, UBE2E1, KIF11, MCM3AP, FMR1, SNX32, LYRM2, RPL35A, KIF2C, EIF5, ANKHD1-EIF4EBP3, DDX24, TREML4, PPP2R3A, EXOSC7, PITPNC1, DHX9, CHD4, TOMM20,
MCRIP2, SEC61B, DLGAP4, TLCD3A, RYBP, WRAP73, H2AZ2, RP6-213H19.1, SPDL1, DISP2, TRRAP, BCCIP, MICOS10, MYLK3, MAP6D1, USO1, NDC80, EBNA1BP2, CCT2, SLC25A5, KANK2, ENTREP1, SLC6A14, ZNF275, FABP5,
SF3B6, THBS1, AUNIP, TUBB, CACYBP, ICMT, RPS3A, PKP3, IPO5, RHEB, MANEAL, TMEM209, DHX36, SLC39A8, TNPO1, ABCE1, CDK2, SMC1A, SLC25A15, XPO4, POLE, ZNRD2, ANAPC5, NOP10, NSUN5,
RBM38, MPST, HINT1, SLC22A4, NAT10, PBDC1, MAN1A1, ZNF326, CDC50B, UCKL1, SNRPB2, GMDS, PNPT1, UBXN4, POLR2H, TFDP1, APEX1, CISH, NUDCD1, BAZ1A, CTPS1, RAP1A, NAP1L1, ARFGEF2, CCT6A,
GUSBP1, PTCD2, DOP1B, CNOT7, CLMB, GARS1, MCM10, TOMM6, FKBP5, DDIAS, PPA2, FBL, NDUFS1, EEF1B2, EI24, ENY2, CTR9, HEY2, ELOVL2-AS1, MORF4L2, NCAPG2, TRMT6, LOC391020, CCDC74B, SLC39A14,
MALAT1, MAGED2, SETD1B, MARCHF6, UGCG, SLC25A36, JADE2, MED13L, TMEM181, CDC20, WNK1, RAB21, HPDL, BTBD3, CCT4, BACE1, SEH1L, RFWD3, DIMT1, PCM1, H2-M10.4, NSUN2, DNMBP, METTL26, CHAC2,
WDR4, BAZ1B, CBFB, TANC1, MTO1, GLI3, GEMIN6, POT1, NSA2, SFPQ, LPCAT1, NIFK, EP300, DHFR, MAP3K21, EMC8, KCTD5, SETD5, H2AX, TAPT1, TEX10, MRPL32, RBP7, PITPNB, FAM20B,
RPIA, USP16, CHAF1A, PPP2R2C, MKI67, USP7, NT5C3A, KDM4B, CCDC47, SULF1, LOC100132884, TRPM3, ELOC, AGR2, EIF4E, RAD23B, EIF2B3, LSM4, PAICS, SREK1, DYNC1LI2, GOT2, GFM1, SLC10A3, CBFA2T3,
NHLRC2, HIRIP3, STRBP, LOC613037, ENO4, RHOF, SLC5A3, EEF1E1, YTHDF1, HNRNPA1, CDC37, TSEN15, HSCB, KRT19, ATP5MK, EIF2B1, GPHRB, C6orf132, TARBP1, MRTO4, RPL41, PAPSS2, HMCN1, MDM4, SHLD2,
LCMT2, BBX, FASN, CCDC170, POLR3H, CELSR2, URI1, XPOT, PSIP1, TRIM33, EPM2AIP1, TMEM126B, ATXN7, TMED8, INO80D, SDHB, YWHAG, EIF2B2, NUP43, DAP3, HMBS, CCN5, HS3ST3B1, TAF11, KMT2A,
MRPL23, IPPK, MARS1, SLC9A3-OT1, MELK, TTC27, KIF20B, ZC3HAV1L, MLLT10, KHSRP, ITGB3BP, NDUFB2, JMJD4, CHD1, DNAAF1, RPL23A, NAA20, MIEF1, CPSF6, FAF2, RBM4, MRPL49, GADD45GIP1, FGFR3, HIPK1,
NDUFA10, TOR1B, ASH1L, TMEM126A, HS3ST3A1, TSPYL5, PUS7, TDP1, GRPEL1, MRPS2, MT-ATP6, HACD2, IRS2, ANP32B, NIPAL2, POLR2G, AHCTF1, ATP1A1, TASP1, E2F3, PSMA5, RIDA, ZBTB8A, CC2D2B, CALM1,
DNAJB14, SNHG16, DUS1L, BCAS2, RNF10, UBA2, RAB2A, LCLAT1, FGF18, LOC100507625, FBXO28, TAF4, SHMT2, RBM26, UBIAD1, GCN1, ADRM1, FASTKD4, HYPK, BLOC1S6, RSRC1, THSD4, GGA2, DDX55, RESF1,
TRIM39-RPP21, PCK2, CBX5, ABI2, PARL, EEF1A1, HELLS, SEPHS1, SCAF11, CEP63, ATG12, SFXN4, SUMO2, YES1, NFATC2IP, TWNK, SEC23IP, MTFP1, GOLIM4, CSDE1, C14orf119, NUCKS1, LSG1, NOP56, AREG,
RPS3, RAB12, LOC100507110, CENPH, CAMKK2, SLBP, HEATR6, CSTF2T, TTF1, GART, PLA2G12A, UBAP2, TMEM185B, STOML2, CDCA7, PM20D2, USP13, HEATR3, TRMT11, TNPO2, HNRNPA0, NPEPPS, EPB4.1L5, MORC2, RHPN2,
CCNH, EIF3K, CCNB1IP1, NCAPG, SERPINA5, RET, AGO2, SPATA13, SPEN, MGA, CLUH, DDX46, TMCC1, MAPRE1, SMCHD1, MRPL4, IL17RB, PFDN4, ATRNL1, E2F5, NOLC1, WRN, NKTR, TFB2M, SAV1,
FAM217B, AEN, TRAP1, PABIR2, SNHG9, ATRX, ZNF185, BAG4, SLC25A37, DNAJB6, PGP, TELO2, STK24, HSPE1, NUDT15, FLJ44790, RNASEH1, SMOC2, INHBA, JUN, TMEM160, LOC284570, USP34, ATP6V1C2, DNAAF2,
COPS8, UBE2V2, ABAT, IARS1, TOMM40, ALDH3A2, SLC47A1, RPS6KA3, B3GALNT2, PSPH, QTRT2, DPM2, THNSL1, CHD7, MRFAP1, ECE1, GTF2A1, CDCA8, TMED10, QNG1, DVL1, TDG, FLJ44342, GNL2, ABITRAM,
MAPT, NDUFAF8, FN1, DNPH1, CPT1A, POMZP3, DEPTOR, ZMYND11, RPS6, TMEM33, LRPPRC, PRAG1, RLN1, POLQ, ATP11A, TATDN2, LOC253039, LTAP1, GNPNAT1, PES1, MTHFD2, TRIP13, KIF21A, DROSHA, WDR89,
FOXC1, RABEP1, EIF4G3, DNAJC12, ACTN4, SMC3, TIPARP, NUP107, FOS, SRSF10, NUDCD2, PHC3, SMC4, ZNF26, CEP104, DNAAF10, ELF1, POLE3, AFG2B, RBM17, HNRNPA3, SGPP1, RPL8, HMCES, FBXO11,
KCNK1, NDUFAF4, ZNF485, PRIM1, LOC284801, XPO5, TIMM8B, PRKRA, 5430407P10RIK, SSBP1, SCFD2, CDC27, SERPINA3, DNPEP, POLE4, RBPMS, AHCY, CNOT9, PDE12, ANAPC7, KLHL8, TCP1, RRP1B, PRMT5, MAT2A,
SLC12A2-DT, XXYLT1, ALDH18A1, SLX9, PFKP, AP4E1, CBX3, NBPF11, KPNA3, PARP2, IGFBP4, NHERF1, COIL, HDGF, PGGT1B, SYNCRIP, PRELID3B, PYCR2, LRP8, NIPA2, GLE1, SEL1L, NOL8, VDAC2, MGAT2,
CDK4, HERC2, SNORA14B, MGRN1, DLST, ZSCAN4, PTPRO, ACOT4, PCID2, PCYOX1L, NAB2, LZIC, FAM216A, PTBP1, PPP1R3D, ECI1, MAFB, UHRF1, CENPA, MGME1, BTBD1, SUZ12P1, SPAG1, HTATSF1, STN1,
NAE1, SELENOS, MRPS12, WDR76, E2F8, SLC27A2, GAPT, KDM1A, PRKAR2A, ALG3, COPE, ARID1B, HMGXB4, HSPA4, PAGR1, STARD13, LY6E, PPIG, CHCHD3, G2E3, ASMTL, POLR3K, SLC38A2, FKBP11, MSH6,
HDAC2, KRCC1, CCDC138, ICAM3, LAGE3, RPL32, AATF, TRMT10C, MRPL42, FOXK2, XPO6, NUFIP1, MLEC, PSMB5, RACGAP1, PSME3, CENPL, PAQR4, PTPN11, NKRF, PVT1, AQR, PTCD3, ATP13A3, MRPL22,
EIF1AX, PHOSPHO2, SNU13, ODR4, TXNDC17, MPPED2, SPOPL, PCLAF, SUB1, CSNK2A2, DNAJC7, PRRC2C, SSRP1, GNAS, ARL3, ALDOA, FTSJ3, ORC3, GOLGA7, ZCCHC2, NET1, GLOD4, TMEM192, MRPL1, IPO4,
PYCR1, ARPC2, SLX1A, NOP16, TICRR, USP14, TFRC, FUS, PSG6, TSR3, FBXW12, LMBR1, JARID2, CRACR2B, RNPS1, POLR2A, NADSYN1, SVIP, TAGLN2, HLA-DRB1, IFI6, FTSJ1, OSTC, MYOF, CCT7,
ENO1, KRT13, DNAJC19, CLNS1A, DNAJC2, SGK3, LOC100506325, MED13, SPIN4, ITGA2, COQ9, RPA2, PRMT3, HENMT1, MRPL36, PIP4K2A, RWDD1, PPAT, EEF2KMT, KRIT1, MPLKIP, NUP153, CAND1, TBCA, KMT2E,
LOC729599, RAB14, SAC3D1, C19orf48P, PEMT, RRS1, MAGT1, SNAPC4, CRELD2, PER3, LOC100101267, HIGD1A, OLFM1, EZH2, U2SURP, SVIL, SULT2B1, MBTPS2, SNX5, CNST, CYP24A1, RPS15, NT5C3B, MIS18A, PUF60,
RPS23, DNAJC1, RAB17, CNOT10, MRPL24, TXN, EIF4E2, AP1S2, GTF3A, LOC152217, ZNF516, TBL1X, INO80E, RUMY1, TBC1D24, FAR1, CSPG5, ELF3, YDJC, NUDT5, PEF1, PRADC1, TXNRD3, SMARCE1, SZRD1,
CHTF18, EIF2S3, TIMELESS, NMRK1, LOC339047, CRTAP, DHCR7, RBM3, ZFHX3, OCIAD1, PPP4R3A, RFC5, RPS18, FAM120A, NDUFA6, NOL7, CHSY1, ZBTB10, RPE, PLAAT3, TEX2, MLPH, NR4A2, UBE2T, RAD21,
POP7, PRC1, BAG3, CCNYL1, BIRC6, RPL27, SRRT, FTX, ST7, MRPS6, SLFN5, RAD51AP1, NBPF3, NOC2L, MRPS23, PLOD2, UTP14A, EBP, TIMP3, PTTG1, SNHG5, ZCCHC7, INPP5A, PKIB, ZNG1A,
TRA2B, PDCD7, CHST10, COX5A, DARS1, NOL10, C6ORF50, CACUL1, FARSB, TMEM167A, ADGRL1, MSH2, ARIH2, ISG15, EMSY, KNSTRN, RXYLT1, RPF2, FOXO3, RFT1, MRPS11, JTB, ANAPC4, HMGN1, CREBZF,
SAP30, LYAR, SLC26A2, SELENOI, LYRM1, DKC1, EMC1, AP3D1, IGF2R, ANKRD12, RRM2, PTMA, CCND1, SERTAD4, SAP18, CA2, SRP19, SLC16A7, STIP1, NUDT3, SRSF7, PSMC3IP, NCBP2, SLC7A2, RASA2,
PRDX3, SLC35E3, SLC1A2, TMEM68, FN3KRP, DDX21, RPS8, CDV3, FBXO45, ELAC2, ASXL2, EIF3M, DCPH1, DCUN1D4, RPL23, NUP58, PARP1, NADK2, DGKZ, AIRIM, TTC36, HSPD1, KPNA2, DSG1B, PLGRKT,
PIGX, H3-3B, AK3, RARS2, MCM3AP-AS1, FIGN, PRPS2, IDI2, VMA21, DYNC1LI1, ZBTB43, NSMCE4A, ABRA, ANKRD39, TMX1, ATG3, ALKBH2, PET117, CD44, LOC90784, SLC22A5, TSPAN3, ASS1, ATP6V1A, B4GALT1,
MCMBP, SHB, TNFRSF10A, YARS1, ELP2, TPM3, RNF150, ATP2A2, LACTB2, LOC100507584, DCTN5, THAP4, MZT1, BRD2, AP1S3, SLK, MTRFR, NMRAL1, PDPR, LOC100506847, ATP5MJ, SACK1A, RPL9, SIPA1L3, PRRC2A,
MBLAC2, SRP72, DDX42, HYOU1, PTDSS1, CEP350, ANAPC1, UNG, PLPBP, XYLT2, GRB2, PLXND1, MTFMT, PTMAP7, ATP5MG, LOC440354, AKAP11, SYAP1, SLC7A1, MYC, C6orf120, SEC62, RABGAP1, COQ8A, SAFB2,
DYNC2I2, TIMM23, MRPS15, REV1, PLEKHH1, CA12, TENT4B, CNKSR3, EEA1, IFITM3, LOC100506365, KIT, FANCL, MRPL20, RPP14, OIP5-AS1, ALDOB, ZFP455, TMEM183A, HLA-DRB4, NIF3L1, BCL6, FNBP4, CCDC25, NUP210,
SRSF11, ZNF587B, ATP5PB, NACA, MGP, ARRDC4, NFAT5, ZNF689, PIK3CB, DHX30, CDK1, UBE2C, ZNF239, PTGFRN, PDZK1, BRCC3, YWHAE, TYW2, OPA1, VPS13C, ITGB5, COCH, HSPB8, SUZ12, MCM2,
RPL35, NUDC, RPL6, PSMG1, CENPM, TPT1, PGM2, SRRM2, RPL13, RNF114, PBX3, LOC100127983, ABCF1, GPHN, DDX47, PRPF31, EP400P1, FBXO5, IRX3, LOC730004, UPF3B, LOC727989, ABHD17B, ILF2, ZNF462,
REPIN1, SNORD50B, ISCA1, FBXW7, IFITM2, CKS1B, CS, 2700050L05RIK, TFAP2D, BRWD1, CMBL, ZNF207, HEG1, SLC19A1, TMEM97, FAM222A, CCAR1, CIAO2A, ARMCX3, PISD, PIP5K1A, HMOX2, YEATS4, APIP, FLJ23867,
SAE1, TMEM109, NOB1, NAA38, POLR3C, ZNF148, SNHG20, LUC7L, OPN3, STC1, SMARCA5, TES, SLC52A2, SLC35B1, HAT1, UBE2Z, PHLDA2, PAM16, RAD23A, BOD1, TMEM64, BPNT2, RRP12, THAP7, NDUFS6,
ARID1A, IFITM1, SMAD1, RPS7P11, HAUS7, SCARB1, LCMT1, SNHG1, THOC5, BICD1, CAD, ZC3H8, PODXL, GAPDHP62, CCDC73, IMPA2, GPD1L, AMFR, IFNAR2, HSPA14, TAF15, KIF23, GNL3, SNRNP25, DCAF13,
FARSA, FRYL, SLC30A6, INIP, CCT5, CCDC117, TUBD1, CORO1C, NOAZFP, GSE1, WASF2, AASDHPPT, GAB2, XRN2, RRP15, RSL1D1, ALG8, CELF1, PDF, MAPKAPK3, PDCD2L, LOC388796, MRPS10, KHDRBS1, CRKL,
EED, RPL7, SLC25A32, SLC35E2A, ELP1, ACAT1, UCHL5, PINX1, ATP5F1A, GNAQ, MRPL35, TSLIG1, AIMP2, ING2, RANBP1, NUP214, DNAJA1, REV3L, NUSAP1, C1QBP, GOLT1B, ZFP959, CCNB2, MRPS26, EFTUD2,
NOTCH1, EMP2, EZR, TMEM268, SUCO, NFIB, ACOT7, MRPL17, CTSD, SF3A1, TMEM14B, PSMC3, RMI2, TRMT5, UBE2N, ARMC1, DEPDC1, RPP30, ZIC2, NHSL1, TXNIP, HNRNPA1P10, LYPD6, VHL, CYC1,
GAPDH, CCDC12, ATRIP, ATP5ME, NELFCD, GALNT7, PRLR, ZNRF1, FAM117B, SFMBT1, FUBP1, ZMYND19, PKN2, TUBG1, MAST2, DDX39B, HNRNPDL, CEBPG, TXLNG, TMEM267, WDR43, COPS5, HNRNPC, NANP, ACAD9,
SFXN2, CCT8, ZNF721, SMARCC1, HPRT1, EIF4A1, LRRC58, NUCB2, PRP4K, APRT, ALG5, SPG21, SMC5, YRDC, ZNF639, ARL6IP6, TOB1, TSPAN13, PHB2, RC3H2, TTLL12, PSMD10, FRAS1, ZNHIT6, ZNF367,
RBL1, MAGI1, RPA3, METTL2A, MIS18BP1, MCM4, CASP7, STC2, GM550, PURA, CAPN2, SURF6, HNRNPUL2-BSCL2, UXS1, PSMA2, CWC27, IRAK1, PDS5A, RASGRP1, EIF6, EDF1, LIPK, G3BP1, NUF2, C5orf34,
CDC23, YIF1A, KRT15, MSMB, TUBGCP3, SREK1IP1, TMEM11, KIF5B, SNW1, HMGN2, TERF2IP, FAHD1, CNNM3, ATF1, CHUK, XK, PRMT6, ATP5MC1, CXCL12, CALCR, CELSR1, LLPH, MYCBP, FH, TUBGCP5,
GM4858, DLGAP5, FAM234B, SDK2, BRCA1, PAXBP1, MTLN, QSOX2, RPS20, EIF3D, RPL7A, TSLIG3A, E2F6, MRS2, NPM1P12, GALNT4, AMPD2, FAM161A, KLF10, TSN, SDHC, WDR12, ABHD5, UGDH, TTC19,
RPS25, PMAIP1, PPP3R1, LOC100506351, PSMD12, ZNF638, RBM14, PWWP2A, NPM1, RCL1, LOC100134445, AMIGO2, BYSL, GTF3C6, GTF2E1, HAX1, SIAH2, UBR5, UBAC1, ARPC5L, PARD6B, RPL22L1, CAMSAP2, ACYP1, HARS1,
PTP4A2, CENPS, MRPL57, MTF2, BCOR, GTF2E2, LOC653972, ENTR1, YTHDC1, EEF1AKMT1, IMMP1L, LOC100272216, RPS24, ZNF678, WDR46, SURF2, GINS3, CDC5L, TK1, HSPA8, ZCCHC10, PIM1, GTF2H2, NUDT21, NOL12,
FYTTD1, POLR1C, IL6ST, EIF4EBP1, CDC6, ZNF85, POLR2L, HAUS1, CCT3, TRIR, TMA7, STYX, RASSF8

Study: GSE23610
